Organism: Homo sapiens
Source: Enrichr library LINCS L1000 Chem Pert
Set type: genes differentially expressed after treatment with a drug or compound
Resource: https://clue.io/

Up-regulated or higher (43):
CREB3L1, DKFZP434A062, NAXD, NSDHL, CASP1, TMEM106C, CAPZA2, CDKN2D, ERAP1, ALMS1, BCKDK, CCL5, CCHCR1, PTPRJ, POP4, NRIP1, APEH, ADD3, HLF, PGRMC1, ITGA8, DNAJC9, PLS3, AOX1, ZNF821,
ZNF83, ABHD2, C5, B4GALT7, ARHGEF3, AMDHD2, CALM1, ABCG1, CHN2, UCP3, XK, FGA, SLC27A3, GDI2, TMEM109, CPNE6, GM2A, DNAI2

Down-regulated or lower (20):
- PMAIP1 (phorbol-12-myristate-13-acetate-induced protein 1)
- EIF3G (eukaryotic translation initiation factor 3 subunit G)
- ISL1 (ISL LIM homeobox 1)
- NOP14-AS1 (NOP14 antisense RNA 1)
- AKR1A1 (aldo-keto reductase family 1 member A1)
- AKIRIN2-AS1
- EDA2R (ectodysplasin A2 receptor)
- HRH3 (histamine receptor H3)
- BCL7A (BAF chromatin remodeling complex subunit BCL7A)
- ACAD8 (acyl-CoA dehydrogenase family member 8)
- CROCCP3 (CROCC pseudogene 3)
- NFIB (nuclear factor I B)
- HADHA (hydroxyacyl-CoA dehydrogenase trifunctional multienzyme complex subunit alpha)
- FXR1 (FMR1 autosomal homolog 1)
- PDE4DIP (phosphodiesterase 4D interacting protein)
- ANK2 (ankyrin 2)
- C6orf62 (chromosome 6 open reading frame 62)
- CSF2RA (colony stimulating factor 2 receptor subunit alpha)
- ACTL7A (actin like 7A)
- IKBKB (inhibitor of nuclear factor kappa B kinase subunit beta)

Gene set: CPC007 A375 24H-ncgc00183244-01-10.0
